Organism: Homo sapiens
Source: Enrichr library LINCS L1000 Chem Pert
Set type: genes differentially expressed after treatment with a drug or compound
Resource: https://clue.io/

Up-regulated or higher (130):
- ACTL7A (actin like 7A)
- ACO2 (aconitase 2)
- MNAT1 (MNAT1 component of CDK activating kinase)
- MAIP1 (matrix AAA peptidase interacting protein 1)
- CRIPT (CXXC repeat containing interactor of PDZ3 domain)
- NBR1 (NBR1 autophagy cargo receptor)
- MT1G (metallothionein 1G)
- HUS1 (HUS1 checkpoint clamp component)
- ULK2 (unc-51 like autophagy activating kinase 2)
- DPM2 (dolichyl-phosphate mannosyltransferase subunit 2, regulatory)
- EAF2 (ELL associated factor 2)
- JPT2 (Jupiter microtubule associated homolog 2)
- UBQLN2 (ubiquilin 2)
- CD4 (CD4 molecule)
- CARMIL1 (capping protein regulator and myosin 1 linker 1)
- C5 (complement C5)
- C1orf54 (chromosome 1 open reading frame 54)
- TAF4 (TATA-box binding protein associated factor 4)
- GNRHR (gonadotropin releasing hormone receptor)
- ITPR2 (inositol 1,4,5-trisphosphate receptor type 2)
- PPP1R14B (protein phosphatase 1 regulatory inhibitor subunit 14B)
- INVS (inversin)
- KAZALD1 (Kazal type serine peptidase inhibitor domain 1)
- DOCK9 (dedicator of cytokinesis 9)
- HNF4G (hepatocyte nuclear factor 4 gamma)
- CLCN7 (Cl-/H+ antiporter 7)
- ATAD2 (ATPase family AAA domain containing 2)
- PSG3 (pregnancy specific beta-1-glycoprotein 3)
- ZNF586 (zinc finger protein 586)
- CAPN10 (calpain 10)
- CORO1A (coronin 1A)
- C2CD5 (C2 calcium dependent domain containing 5)
- LDLRAP1 (low density lipoprotein receptor adaptor protein 1)
- LSM14A (LSM14A mRNA processing body assembly factor)
- CLU (clusterin)
- MSX1 (msh homeobox 1)
- FBXL12 (F-box and leucine rich repeat protein 12)
- FN1 (fibronectin 1)
- TAOK2 (TAO kinase 2)
- MRPL24 (mitochondrial ribosomal protein L24)
- CFH (complement factor H)
- MPIG6B (megakaryocyte and platelet inhibitory receptor G6b)
- ADAM10 (ADAM metallopeptidase domain 10)
- MEIS3P1 (Meis homeobox 3 pseudogene 1)
- NPAS1 (neuronal PAS domain protein 1)
- PKP3 (plakophilin 3)
- HOMER2 (homer scaffold protein 2)
- BCL7C (BAF chromatin remodeling complex subunit BCL7C)
- ADCYAP1 (adenylate cyclase activating polypeptide 1)
- TBC1D1 (TBC1 domain family member 1)
- CALM3 (calmodulin 3)
- DENR (density regulated re-initiation and release factor)
- ABI3BP (ABI family member 3 binding protein)
- NR0B1 (nuclear receptor subfamily 0 group B member 1)
- KIF5C (kinesin family member 5C)
- FRS2 (fibroblast growth factor receptor substrate 2)
- DSG2 (desmoglein 2)
- CAT (catalase)
- ELP4 (elongator acetyltransferase complex subunit 4)
- CD40 (CD40 molecule)
- TERF2IP (TERF2 interacting protein)
- RNF34 (ring finger protein 34)
- MAP2K2 (mitogen-activated protein kinase kinase 2)
- NPHP4 (nephrocystin 4)
- VWA7 (von Willebrand factor A domain containing 7)
- MIA2 (MIA SH3 domain ER export factor 2)
- ELF5 (E74 like ETS transcription factor 5)
- CCHCR1 (coiled-coil alpha-helical rod protein 1)
- MTNAP1 (mitochondrial nucleoid associated protein 1)
- COQ8B (coenzyme Q8B)
- GALK1 (galactokinase 1)
- CLIP1 (CAP-Gly domain containing linker protein 1)
- C6orf47 (chromosome 6 open reading frame 47)
- DICER1 (dicer 1, ribonuclease III)
- CEP68 (centrosomal protein 68)
- AKAP8L (A-kinase anchoring protein 8 like)
- NALF2 (NALCN channel auxiliary factor 2)
- UBE2C (ubiquitin conjugating enzyme E2 C)
- ENSA (endosulfine alpha)
- PHGDH (phosphoglycerate dehydrogenase)
- ANP32A (acidic nuclear phosphoprotein 32 family member A)
- GINS3 (GINS complex subunit 3)
- CGREF1 (cell growth regulator with EF-hand domain 1)
- RAB3GAP1 (RAB3 GTPase activating protein catalytic subunit 1)
- MTMR7 (myotubularin related protein 7)
- HSP90B1 (heat shock protein 90 beta family member 1)
- MARS1 (methionyl-tRNA synthetase 1)
- CPOX (coproporphyrinogen oxidase)
- NAXD (NAD(P)HX dehydratase)
- THRA (thyroid hormone receptor alpha)
- BEX4 (brain expressed X-linked 4)
- AOX1 (aldehyde oxidase 1)
- NR0B2 (nuclear receptor subfamily 0 group B member 2)
- CNOT6 (CCR4-NOT transcription complex subunit 6)
- SPINK2 (serine peptidase inhibitor Kazal type 2)
- CYP51A1 (cytochrome P450 family 51 subfamily A member 1)
- IFNA2 (interferon alpha 2)
- XPNPEP2 (X-prolyl aminopeptidase 2)
- TADA3 (transcriptional adaptor 3)
- CEP104 (centrosomal protein 104)
- CTBP2 (C-terminal binding protein 2)
- AP2S1 (adaptor related protein complex 2 subunit sigma 1)
- DCTD (dCMP deaminase)
- PCLAF (PCNA clamp associated factor)
- MAP3K7 (mitogen-activated protein kinase kinase kinase 7)
- ATXN10 (ataxin 10)
- FOSL2 (FOS like 2, AP-1 transcription factor subunit)
- HUNK (hormonally up-regulated Neu-associated kinase)
- IL17RC (interleukin 17 receptor C)
- ITGA4 (integrin subunit alpha 4)
- FKBP1A (FKBP prolyl isomerase 1A)
- CCL25 (C-C motif chemokine ligand 25)
- PHKB (phosphorylase kinase regulatory subunit beta)
- DDX28 (DEAD-box helicase 28)
- CIAO3 (cytosolic iron-sulfur assembly component 3)
- NCR3 (natural cytotoxicity triggering receptor 3)
- ADGRE5 (adhesion G protein-coupled receptor E5)
- ZNF821 (zinc finger protein 821)
- NREP (neuronal regeneration related protein)
- CDC14A (cell division cycle 14A)
- ITPK1 (inositol-tetrakisphosphate 1-kinase)
- SRC (SRC proto-oncogene, non-receptor tyrosine kinase)
- BSPRY (B-box and SPRY domain containing)
- ISOC1 (isochorismatase domain containing 1)
- TJAP1 (tight junction associated protein 1)
- ARSD (arylsulfatase D)
- GYG2 (glycogenin 2)
- ITGB5 (integrin subunit beta 5)
- PTK2B (protein tyrosine kinase 2 beta)
- IDUA (alpha-L-iduronidase)

Down-regulated or lower (59):
- ACAA2 (acetyl-CoA acyltransferase 2)
- ACAT2 (acetyl-CoA acetyltransferase 2)
- ACTR5 (actin related protein 5)
- ADAM17 (ADAM metallopeptidase domain 17)
- AICDA (activation induced cytidine deaminase)
- ALDH9A1 (aldehyde dehydrogenase 9 family member A1)
- ALDOA (aldolase, fructose-bisphosphate A)
- APBB2 (amyloid beta precursor protein binding family B member 2)
- APRT (adenine phosphoribosyltransferase)
- ASGR2 (asialoglycoprotein receptor 2)
- AXIN1 (axin 1)
- B3GALT1 (beta-1,3-galactosyltransferase 1)
- B4GALT7 (beta-1,4-galactosyltransferase 7)
- BNC2 (basonuclin zinc finger protein 2)
- BRAP (BRCA1 associated protein)
- BRCA2 (BRCA2 DNA repair associated)
- CALD1 (caldesmon 1)
- CD209 (CD209 molecule)
- CDKN2D (cyclin dependent kinase inhibitor 2D)
- CELF2 (CUGBP Elav-like family member 2)
- CENPM (centromere protein M)
- CEP135 (centrosomal protein 135)
- CHN2 (chimerin 2)
- COMT (catechol-O-methyltransferase)
- COPZ1 (coat protein complex I subunit zeta 1)
- DAXX (death domain associated protein)
- DCAF8 (DDB1 and CUL4 associated factor 8)
- DCK (deoxycytidine kinase)
- DCTN3 (dynactin subunit 3)
- DIO1 (iodothyronine deiodinase 1)
- EDDM3B (epididymal protein 3B)
- EGFR (epidermal growth factor receptor)
- ERGIC3 (ERGIC and golgi 3)
- FGA (fibrinogen alpha chain)
- FNDC3A (fibronectin type III domain containing 3A)
- GFPT1 (glutamine--fructose-6-phosphate transaminase 1)
- GGA1 (golgi associated, gamma adaptin ear containing, ARF binding protein 1)
- HLA-DRA (major histocompatibility complex, class II, DR alpha)
- IDH2 (isocitrate dehydrogenase (NADP(+)) 2)
- IGF2R (insulin like growth factor 2 receptor)
- KCND3 (potassium voltage-gated channel subfamily D member 3)
- LINC01565 (long independently transcribed non-coding RNA 1565)
- LMF2 (lipase maturation factor 2)
- LOC100170939
- MAPKBP1 (mitogen-activated protein kinase binding protein 1)
- METTL4 (methyltransferase 4, N6-adenosine)
- NCK2 (NCK adaptor protein 2)
- NOC2L (NOC2 like nucleolar associated transcriptional repressor)
- NR3C2 (nuclear receptor subfamily 3 group C member 2)
- PIK3R4 (phosphoinositide-3-kinase regulatory subunit 4)
- POP4 (POP4 ribonuclease P/MRP subunit)
- PSMG1 (proteasome assembly chaperone 1)
- PYGL (glycogen phosphorylase L)
- RAB27A (RAB27A, member RAS oncogene family)
- RPAP1 (RNA polymerase II associated protein 1)
- SLC2A6 (solute carrier family 2 member 6)
- STAT5B (signal transducer and activator of transcription 5B)
- TMEM267 (transmembrane protein 267)
- USP14 (ubiquitin specific peptidase 14)

Gene list: CPC006 NCIH596 6H-arachidonyl trifluoro-methyl ketone-80.0
